# piracetam-5043

Organism: Homo sapiens
Source: Harmonizome dataset CMAP Signatures of Differentially Expressed Genes for Small Molecules
Set type: small molecule perturbation
Association: gene-small molecule associations by differential expression of gene following small molecule perturbation
Measurement: gene expression by microarray

Increased expression (99):
EPX, HCRTR2, HMGN5, RPRM, ASCL1, IL33R, DLX2, PART1, PFKFB2, USP2, RGS6, GJA8, KCNK10, SSX1, NPIPB15, ACOT11, KIAA0087, VEGFB, PASK, SMR3B, FGFR2, EYA4, IBA57, SEMA3B, MTSS2,
PLXDC1, DNAAF1, GAL, ITIH2, BCAM, LRRN3, IL32, FILIP1L, CLEC2D, CYP2A6, SLC5A2, HFE, ACSBG2, MKRN3, OMD, KLRB1, SNCA, JAG1, GAP43, OR7A17, CES1, CCZ1, PHLDB1, RPA4, SLC26A3,
MBD2, RAPGEF5, GSK3A, GATA3, LAIR2, ARRB1, USP20, LILRB3, CLCN7, MAP2K5, ARPIN, KIR2DL5A, CLDN17, SCGB1A1, RIMS2, HGD, CD6, CDKN1C, LRRC37BP1, KCNJ3, ADAMTS7, EMID1, LSM14B, LEF1, CNGB3,
CD58, LAPTM5, ARHGAP35, TMT1A, CTNNA1, GABBR2, TRIM3, SULT2A1, DCTN1, PRF1, PPARA, PAX2, AAMDC, GABRA2, CDC14A, SEMA3D, REG1A, ADARB1, KRT2, GPR85, ARSD, HNF1B, KIT, MASP2

Decreased expression (98):
- ABCA3 (ATP binding cassette subfamily A member 3)
- ACYP1 (acylphosphatase 1)
- ADGRG2 (adhesion G protein-coupled receptor G2)
- ALS2CL (ALS2 C-terminal like)
- AP1G2 (adaptor related protein complex 1 subunit gamma 2)
- ARHGDIB (Rho GDP dissociation inhibitor beta)
- ARHGEF28 (Rho guanine nucleotide exchange factor 28)
- ASPSCR1 (ASPSCR1 tether for SLC2A4, UBX domain containing)
- ATAD5 (ATPase family AAA domain containing 5)
- B4GALNT1 (beta-1,4-N-acetyl-galactosaminyltransferase 1)
- BAK1 (BCL2 antagonist/killer 1)
- CARMIL1 (capping protein regulator and myosin 1 linker 1)
- CASZ1 (castor zinc finger 1)
- CATSPERZ (catsper channel auxiliary subunit zeta)
- CBL (Cbl proto-oncogene)
- CBX8 (chromobox 8)
- CDK6 (cyclin dependent kinase 6)
- CEP112 (centrosomal protein 112)
- CFAP69 (cilia and flagella associated protein 69)
- CIDEC (cell death inducing DFFA like effector c)
- CLDN15 (claudin 15)
- CLUHP3 (CLUH pseudogene 3)
- CTDP1 (CTD phosphatase 1)
- CWF19L1 (CWF19 like cell cycle control factor 1)
- DUSP8 (dual specificity phosphatase 8)
- EML4 (EMAP like 4)
- ERAP2 (endoplasmic reticulum aminopeptidase 2)
- ETAA1 (ETAA1 activator of ATR kinase)
- FA2H (fatty acid 2-hydroxylase)
- GALNT14 (polypeptide N-acetylgalactosaminyltransferase 14)
- H3C3 (H3 clustered histone 3)
- H3C8 (H3 clustered histone 8)
- HCG4 (HLA complex group 4)
- IFI44L (interferon induced protein 44 like)
- IFI6 (interferon alpha inducible protein 6)
- IFIT2 (interferon induced protein with tetratricopeptide repeats 2)
- IPO8 (importin 8)
- KBTBD4 (kelch repeat and BTB domain containing 4)
- KMT5A (lysine methyltransferase 5A)
- LGR4 (leucine rich repeat containing G protein-coupled receptor 4)
- LMO7 (LIM domain 7)
- MAP4K2 (mitogen-activated protein kinase kinase kinase kinase 2)
- MATCAP2 (microtubule associated tyrosine carboxypeptidase 2)
- MCM9 (minichromosome maintenance 9 homologous recombination repair factor)
- METTL16 (methyltransferase 16, RNA N6-adenosine)
- MGAT4A (alpha-1,3-mannosyl-glycoprotein 4-beta-N-acetylglucosaminyltransferase A)
- MICAL1 (microtubule associated monooxygenase, calponin and LIM domain containing 1)
- MRM1 (mitochondrial rRNA methyltransferase 1)
- MTRF1 (mitochondrial translation release factor 1)
- MUM1
- NDRG4 (NDRG family member 4)
- NFKBIE (NFKB inhibitor epsilon)
- NFKBIL1 (NFKB inhibitor like 1)
- PARD6A (par-6 family cell polarity regulator alpha)
- PDZD2 (PDZ domain containing 2)
- PDZK1 (PDZ domain containing 1)
- PER3 (period circadian regulator 3)
- PILRB (paired immunoglobin like type 2 receptor beta)
- PIP5K1C (phosphatidylinositol-4-phosphate 5-kinase type 1 gamma)
- PLEKHO1 (pleckstrin homology domain containing O1)
- PRICKLE3 (prickle planar cell polarity protein 3)
- PRKCD (protein kinase C delta)
- PRKCE (protein kinase C epsilon)
- PRPF39 (pre-mRNA processing factor 39)
- PRSS53 (serine protease 53)
- PTGFR (prostaglandin F receptor)
- PTK7 (protein tyrosine kinase 7 (inactive))
- RAD54L2 (RAD54 like 2)
- RHOBTB1 (Rho related BTB domain containing 1)
- RNF31 (ring finger protein 31)
- RPGR (retinitis pigmentosa GTPase regulator)
- RPL23AP32 (ribosomal protein L23a pseudogene 32)
- RUVBL1 (RuvB like AAA ATPase 1)
- SCN8A (sodium voltage-gated channel alpha subunit 8)
- SERPINI1 (serpin family I member 1)
- SLC17A5 (solute carrier family 17 member 5)
- SLC50A1 (solute carrier family 50 member 1)
- SNTA1 (syntrophin alpha 1)
- SPTBN2 (spectrin beta, non-erythrocytic 2)
- SPTLC3 (serine palmitoyltransferase long chain base subunit 3)
- SRD5A3 (steroid 5 alpha-reductase 3)
- TAF15 (TATA-box binding protein associated factor 15)
- TEAD3 (TEA domain transcription factor 3)
- TESK1 (testis associated actin remodelling kinase 1)
- TGS1 (trimethylguanosine synthase 1)
- THRAP3 (thyroid hormone receptor associated protein 3)
- TMBIM1 (transmembrane BAX inhibitor motif containing 1)
- TMEM131L (transmembrane 131 like)
- TRMT11 (tRNA methyltransferase 11)
- TRMU (tRNA mitochondrial 2-thiouridylase)
- UBR7 (ubiquitin protein ligase E3 component n-recognin 7)
- UGT8 (UDP glycosyltransferase 8)
- USP27X (ubiquitin specific peptidase 27 X-linked)
- ZBTB6 (zinc finger and BTB domain containing 6)
- ZNF37BP (zinc finger protein 37B, pseudogene)
- ZNF408 (zinc finger protein 408)
- ZNF510 (zinc finger protein 510)
- ZSCAN26 (zinc finger and SCAN domain containing 26)
